BRD-K42918627_GSK-2126458_HME1_3_h_0.04_um
Homo sapiens, Harmonizome dataset LINCS L1000 CMAP Signatures of Differentially Expressed Genes for Small Molecules

Set type: small molecule perturbation
Association: gene-small molecule associations by differential expression of gene following small molecule perturbation
Measurement: gene expression by L1000 assay

Increased expression (58):
1060P11.3 ABCA8 ABHD4 ACACB ADH1B ANK3 ARID5B ARL4A ATF3 BTG1 CARMIL1 CBR3 CDH11 CDKN1B CEACAM6 CLCA1 CLEC2B CPS1 CRYAB CTH DCN DNAJB2 F8 FAM13A FBN1
FZD7 HBB HOXC6 ID2 IFI44L IFI6 IFITM1 IGFBP5 IL6ST IRS2 KLF9 KLHL21 NFIB NFKBIA NUPR1 OAS3 PDCD4 PLA2G2A PLS3 POSTN PSD3 PTPN13 RGS2 RNF24 RSRP1
SESN1 SOX4 TCIM TMT1A TOX3 TRIM22 TSC22D3 ZNF217

Decreased expression (37):
MSMO1 CAV2 CCNE2 ADIRF MAT2A CDC25A ACTN1 CTPS1 SLPI AQP3 SOX9 NOP16 CYB5A SDC4 PSCA STIP1 DENND1B IL1B ENO1 KRT5 SERPINA1 PI3 CSTA CES1 TES
SPRR3 DUSP14 PTGDS TACSTD2 RRS1 MUC5AC PEA15 JMJD6 CCDC86 G0S2 KLHL9 SNAP25
